# BRD-K03026470

Organism: Homo sapiens
Source: Harmonizome dataset LINCS L1000 CMAP Chemical Perturbation Consensus Signatures
Set type: small molecule perturbation
Association: gene-small molecule associations by differential expression of gene following small molecule perturbation
Measurement: gene expression by L1000 assay

Increased expression (12):
- CNOT4 (CCR4-NOT transcription complex subunit 4)
- CGREF1 (cell growth regulator with EF-hand domain 1)
- SSPN (sarcospan)
- UBE2D4 (ubiquitin conjugating enzyme E2 D4)
- MAB21L2 (mab-21 like 2)
- KANSL1L (KAT8 regulatory NSL complex subunit 1 like)
- MTNR1A (melatonin receptor 1A)
- DOK5 (docking protein 5)
- SERPINB13 (serpin family B member 13)
- PRKCH (protein kinase C eta)
- SCRG1 (stimulator of chondrogenesis 1)
- DAXX (death domain associated protein)

Decreased expression (7):
IDE, CDCA4, HAL, ARG1, OTUB2, LCE2B, KPLCE
